# RXFP4 knockdown 96h MCF7

Organism: Homo sapiens
Source: Enrichr library L1000 Kinase and GPCR Perturbations
Set type: genes differentially expressed after knockdown, knockout, mutation or overexpression of the named gene
Resource: https://clue.io/

Up-regulated or higher (300):
SPRR3, SLC4A1AP, PARP3, CARMIL1, DLG3, TSPAN12, CD244, SCIN, PIP5K1A, FFAR2, IFT122, CBX6, AVPR2, SLA, ERCC5, TMEM53, CLEC7A, TMEM33, RWDD2A, ABCC5, SPATA1, KIF3B, TTC1, SYTL2, FAM50B,
PCDHGA8, TGFA, SH3GL2, FBXW10B, PDIA2, OR2C1, DUSP1, CFAP46, ANKRD7, TSNAXIP1, NEURL1, JPH3, METTL9, PC, CNKSR2, STK39, CIDEB, FAM106A, NCDN, ETNK2, LAMP5, THNSL2, PELO, EFNA5, ARFIP2,
MFAP3, COX7A2, KATNIP, VPS50, PSME2, SNCG, OLA1, REPS1, CALML4, GNL3L, ZNF345, LIAS, EFNA2, RRAS2, OR1F2P, GMFG, SNRPB2, HSPA12A, ENC1, TTC22, RPP25, CYRIB, POR, USP22, ARHGEF9,
ARL1, WDR73, TSC22D3, SPON2, EPB41, GRK3, ADRB2, SKIC2, RGS12, POM121L2, HTR1A, SEL1L3, DKK2, TPSD1, RNASEL, CBFA2T3, TRIM2, OR11A1, GABRB2, DCUN1D4, GSS, KCNQ3, CANT1, HOXA5, SLC12A3,
TMBIM6, DRC4, TPM4, RBM3, EPB41L4A, TRAPPC11, ADCY9, PKDREJ, DKFZP547G183, POMC, SPATA20, MYO16, ITGB1BP1, SGCB, NRP1, PRKAG2, DCAF4, TBC1D22A, LIG4, STAM2, GPATCH4, VSX1, LRRC37BP1, MBTD1, MANEA,
SCML1, ATG16L1, LRP2BP, SCARB1, ANKRD40CL, ATP5ME, TTC27, FCGR1BP, SRD5A3, PDPK1, GPM6A, SLC16A2, HIGD1B, MTCL2, DNAI4, UBC, PTK2, SYNGR4, FOLH1, RAB29, LMAN2, MAGEB2, LOC100507619, RAB4A, DRC3,
ZC3H7A, CACNA2D3, POLR2J4, GOLGA6A, TMPRSS5, FRAS1, WDR44, BIRC7, ESR2, DYRK1B, RAB11FIP3, THOC2, IL2, SCNM1, AVIL, CCPG1, PAX8, TIMM17A, HACL2, G3BP2, C14ORF56, LRRC37A3, FKBP14, RPL7, EFCC1,
FARS2, SDHB, BEGAIN, TPBG, POU3F2, TRPC4, KIAA1549L, RXFP3, EPS15L1, ZNF451, IGSF6, ATM, PDX1, APP, DAPP1, GJD2, KANSL3, UBAP2L, BMP6, ARFGAP3, DUSP21, KIAA1654, CRB1, CLN6, NPHP4,
PLCH2, C9orf40, GOSR2, PRDM16, RBKS, SLC4A3, BLVRA, ASTE1, UBE2D2, PTPA, SLC25A38, ATP6V0E1, PEX11A, MAT1A, VPREB3, CAST, SLC25A46, WDR25, RIT1, ATXN7L3B, TRPC5, PPIA, MBTPS2, ARHGEF17, PSTPIP2,
OPRD1, ZNF816, SLC31A1, ZNF248, LOC220594, SYT13, SYNGR1, ACBD4, LAT2, TMEM127, NDUFAF3, PODNL1, ZKSCAN8, RC3H2, FTSJ1, DHX32, PLEKHH3, AGAP2, INSR, FKBP6, MIR600HG, NPC1, CDH22, CTSD, ARHGAP29,
ZNF629, MYOM2, REG1A, CEACAM5, SLC13A3, SLC2A11, KLHDC3, ERCC4, CFAP45, ZKSCAN4, RPS15, ORC5, RPS27L, CLOCK, TMEM45A, KTN1, SEC14L5, POLR2C, DOP1B, APOC2, BZW2, CARF, ACOX3, B3GALT4, LOC441204,
SS18, RAB13, TBP, ANXA11, ADAMTS1, PROS1, H4C7, MYEF2, STAT5A, COG2, ANXA2P3, C8orf44, SLCO2B1, NUCB2, C1orf116, GAB1, UMOD, OCRL, CNR1, SLC6A7, PIAS2, SLC6A6, LENEP, RAD51B, RASGRP3

Down-regulated or lower (300):
A1CF, AANAT, ABCC9, ACAP2, ACOXL, ACSL6, ADAM15, ADAM19, ADAR, ADM2, ADRA1B, ADRB1, ADRB3, AGBL3, AKR1C1, AKT1, ALDOAP2, ALG12, AMELY, ANKLE2, ANKRD36BP2, APBB2, ARHGAP35, ASCL2, ATP1B4,
ATP2B3, BLK, C13ORF41, CACNA1A, CACNA1E, CAPN10, CAPZB, CASC3, CBLL1, CCDC144A, CCDC177, CCDC22, CCN6, CCT8, CD40LG, CD5L, CD80, CDC14A, CDC25A, CDC27, CDH20, CDK7, CDY1, CFAP43, CFAP68,
CHRNA5, CLIP3, CNGB1, CPNE7, CSN1S1, CUL5, CUX2, CYLC1, CYP2F1, CYP3A43, DCAKD, DELEC1, DGCR5, DHX29, DIAPH3, DKFZP434C153, DLX6, DNAH2, DNAJC13, DRICH1, DSC1, DTX4, DUOX1, DUSP3, DVL3,
E2F4, ECD, EIF2AK2, ELL2, ENTPD2, EREG, FAM182A, FANCA, FASTKD4, FBXO24, FCN2, FGF5, FGF8, FGL1, FH, FRMD4B, FZD5, GABRG3, GATA3, GLIPR1, GP5, GPR50, GRIK4, GRM7, GSTM4,
H2BC11, H2BC12, H2BC17, H4C6, H6PD, HAUS4, HDAC5, HDGF, HDGFL3, HNRNPH2, HOXB8, HOXC13, HS3ST3B1, IFNA2, IFNA8, IGHG1, IGKV1D-8, IGLV4-60, IL17A, IQSEC1, IQSEC2, ITGB1, JAK3, JPT2, KAT8,
KCND2, KIF25-AS1, KNL1, KPLCE, KRTAP5-9, LAMB4, LCE2B, LDHAL6B, LILRA1, LILRA3, LINC00574, LINC00837, LOC100127886, LOC100130354, LOC100287483, LOC399491, LOC57399, LORICRIN, LSG1, MAFF, MAG, MAPK1IP1L, MAPKAP1, MBD3, MDN1,
MED20, MIA2, MIS18A, MMP27, MOB4, MOGAT2, MORC1, MPPED1, MPV17, MRPS15, MTNAP1, MVB12B, MYCT1, MYH1, MYO7B, MYOZ2, N4BP3, NABP1, NAG18, NCAPH2, NCLN, NCOR1, NFRKB, NOL9, NPHP1,
NPY2R, NRDE2, NRXN2, NSUN7, NTN3, OBSL1, OCM2, OPRM1, OR2J3, OVOL1, PAQR5, PATJ, PAXBP1, PBOV1, PDE6A, PHYHIP, PLK1, PLK3, POGK, POMT2, PPAN, PPEF2, PPIAL4A, PPY2P, PREX2,
PSMB6, PSMD2, PSME4, PTENP1, PTPN21, PUF60, PUS1, QRICH1, QTMAN, RAD23A, RAD54L2, RARS2, RAX, RBM7, RBMS1, RGS17, RIPPLY3, RNF220, ROM1, RPAP1, RPL34, RPLP1, RPS6KA1, RPS6KA6, RRP1B,
RTEL1, RXRB, S100A3, SBNO1, SEMA4F, SEZ6L, SHH, SIGLEC8, SIRT4, SLC10A1, SLC16A8, SLC19A4P, SLC22A14, SLC25A30, SLC25A31, SLIT1, SNAI1, SPAM1, SREBF2, SULT2B1, TACR1, TAF2, TAF4, TAS2R7, TCP10L,
TEDAR, TEF, TESPA1, TEX12, TFAM, THNSL1, TIA1, TIGD6, TLL1, TM4SF5, TMEM132A, TMEM156, TMEM50A, TNFSF11, TONSL, TRAM2, TRIM46, TRMU, TSPAN9, TSSK1B, TUBA3C, UBASH3A, UBE2L3, UPK1A, UTF1,
VILL, VN1R1, WAC, WBP11, WDR33, YARS2, YIF1B, YME1L1, ZBTB18, ZDHHC3, ZFHX3, ZFP2, ZFY, ZNF174, ZNF197, ZNF219, ZNF234, ZNF281, ZNF385D, ZNF471, ZNF528, ZNF574, ZNF674, ZNF780B, ZPR1P1
